LJP008 A549 24H-PFI-1-1.11
Homo sapiens, Enrichr library LINCS L1000 Chem Pert

Set type: genes differentially expressed after treatment with a drug or compound
Resource: https://clue.io/

Down-regulated or lower (11):
SLC25A46, TCN1, NPTX1, NIBAN1, TPM4, VCAN, TFPI, SRGN, MEIS2, IGKV1-5, CCL2
